Organism: Homo sapiens
Source: Harmonizome dataset Tahoe Therapeutics Tahoe 100M Perturbation Atlas
Set type: drug perturbation
Association: gene-drug perturbation associations by differential expression of gene following drug perturbation
Measurement: gene expression by RNA-seq

Increased expression (100):
HIF1A, ABCA1, AKAP12, ITGA2, FNDC3B, ITGA1, RICTOR, OGA, AHR, GOLGA4, TBC1D8, CD109, PRRC2C, TFPI, CXCL8, GBE1, RNF145, HELZ, TPR, PLEKHA5, ADD3, B4GALT5, NRIP1, EPS8, SMAD3,
DOCK5, P4HA1, OSMR, ETNK1, MCTP2, PLOD2, COPA, PUM2, GPCPD1, RB1CC1, CENPF, SMOX, UBR5, TENT2, WAC, SLC44A1, MAP4K4, RUNX2, PPFIBP1, ARID4B, NRP1, SEC23A, AFDN, ARHGEF12, ATP2B4,
ETV6, NEK7, CDC73, TM9SF3, ZNF292, PELO, NAMPT, PTPN12, PTPN14, ELL2, EYA1, ERO1A, CD44, CAB39, FBXL5, WDR26, MIS18BP1, MAP3K2, PTBP3, LIFR, UBA6, PNISR, SMYD3, DENND4C, KMT2E,
TMEM156, FAM13A, DSCAM, FNBP1, NIPBL, MARCHF6, CTNND1, TMEM165, ZEB2, CLTC, AVL9, RERE, MKI67, DST, UGCG, FAF2, SREK1, JMJD1C, ASAP1, ARHGAP5, MAP3K9, TRIO, HS2ST1, KMT2C, ZC3H12C

Decreased expression (100):
- NRG1 (neuregulin 1)
- FN1 (fibronectin 1)
- GAPDH (glyceraldehyde-3-phosphate dehydrogenase)
- HMGA2 (high mobility group AT-hook 2)
- SQSTM1 (sequestosome 1)
- HSP90AA1 (heat shock protein 90 alpha family class A member 1)
- TMSB10 (thymosin beta 10)
- ASPH (aspartate beta-hydroxylase)
- CYP1B1 (cytochrome P450 family 1 subfamily B member 1)
- INTS6 (integrator complex subunit 6)
- HLA-B (major histocompatibility complex, class I, B)
- STC2 (stanniocalcin 2)
- LMNA (lamin A/C)
- S100A6 (S100 calcium binding protein A6)
- GRB10 (growth factor receptor bound protein 10)
- PTMA (prothymosin alpha)
- FTL (ferritin light chain)
- TPT1 (tumor protein, translationally-controlled 1)
- HSP90B1 (heat shock protein 90 beta family member 1)
- IFI27 (interferon alpha inducible protein 27)
- ZSWIM6 (zinc finger SWIM-type containing 6)
- HSPA5 (heat shock protein family A (Hsp70) member 5)
- KCNMA1 (potassium calcium-activated channel subfamily M alpha 1)
- NDRG1 (N-myc downstream regulated 1)
- ACTG1 (actin gamma 1)
- ZC3HAV1 (zinc finger CCCH-type containing, antiviral 1)
- AEBP2 (AE binding protein 2)
- S100A10 (S100 calcium binding protein A10)
- ABL2 (ABL proto-oncogene 2, non-receptor tyrosine kinase)
- IER3 (immediate early response 3)
- RABGEF1 (RAB guanine nucleotide exchange factor 1)
- SLC5A3 (solute carrier family 5 member 3)
- LRRC23 (leucine rich repeat containing 23)
- IFI6 (interferon alpha inducible protein 6)
- RPL35A (ribosomal protein L35a)
- SYT1 (synaptotagmin 1)
- P4HB (prolyl 4-hydroxylase subunit beta)
- LOC102724023 (glutamine amidotransferase class 1 domain containing 3B)
- TENM4 (teneurin transmembrane protein 4)
- SERPINE2 (serpin family E member 2)
- FOS (Fos proto-oncogene, AP-1 transcription factor subunit)
- FOSB (FosB proto-oncogene, AP-1 transcription factor subunit)
- GNAS (GNAS complex locus)
- MCL1 (MCL1 apoptosis regulator, BCL2 family member)
- POTEF (POTE ankyrin domain family member F)
- SEMA4A (semaphorin 4A)
- RPLP1 (ribosomal protein lateral stalk subunit P1)
- SFTPA2 (surfactant protein A2)
- B2M (beta-2-microglobulin)
- RPL26 (ribosomal protein L26)
- PALLD (palladin, cytoskeletal associated protein)
- EGR1 (early growth response 1)
- TMSB4X (thymosin beta 4 X-linked)
- SOX4 (SRY-box transcription factor 4)
- RNF213 (ring finger protein 213)
- RPL31 (ribosomal protein L31)
- ZFP36L1 (ZFP36 like 1 zinc finger CCCH-type)
- LIMCH1 (LIM and calponin homology domains 1)
- MRPS6 (mitochondrial ribosomal protein S6)
- KCNQ5 (potassium voltage-gated channel subfamily Q member 5)
- RPL37A (ribosomal protein L37a)
- RPS8 (ribosomal protein S8)
- RPL9 (ribosomal protein L9)
- RPS24 (ribosomal protein S24)
- EMP1 (epithelial membrane protein 1)
- IFI44L (interferon induced protein 44 like)
- SOX5 (SRY-box transcription factor 5)
- RPL38 (ribosomal protein L38)
- RPS12 (ribosomal protein S12)
- DNAH5 (dynein axonemal heavy chain 5)
- HLA-A (major histocompatibility complex, class I, A)
- RACK1 (receptor for activated C kinase 1)
- TFPI2 (tissue factor pathway inhibitor 2)
- SLC35F3 (solute carrier family 35 member F3)
- HSPH1 (heat shock protein family H (Hsp110) member 1)
- IFRD1 (interferon related developmental regulator 1)
- SFRP1 (secreted frizzled related protein 1)
- BICD1 (BICD cargo adaptor 1)
- ATP1B1 (ATPase Na+/K+ transporting subunit beta 1)
- ABR (ABR activator of RhoGEF and GTPase)
- AHRR (aryl hydrocarbon receptor repressor)
- JUN (Jun proto-oncogene, AP-1 transcription factor subunit)
- RPL12 (ribosomal protein L12)
- SLC2A3 (solute carrier family 2 member 3)
- RPS29 (ribosomal protein S29)
- TSHZ2 (teashirt zinc finger homeobox 2)
- VCL (vinculin)
- LRMDA (leucine rich melanocyte differentiation associated)
- DDX5 (DEAD-box helicase 5)
- PLCB1 (phospholipase C beta 1)
- PRH1 (proline rich protein HaeIII subfamily 1)
- RPS6 (ribosomal protein S6)
- ENO1 (enolase 1)
- CTSD (cathepsin D)
- MAP1B (microtubule associated protein 1B)
- PARP14 (poly(ADP-ribose) polymerase family member 14)
- RPL23 (ribosomal protein L23)
- CCDC138 (coiled-coil domain containing 138)
- HMGA1 (high mobility group AT-hook 1)
- EIF1 (eukaryotic translation initiation factor 1)

Gene list: Bexarotene_SW 900
Bexarotene perturbation in SW 900 cell line (Tahoe Therapeutics)
